# CPC001 VCAP 6H-dhpc8 buildingblockc04-10.0

Organism: Homo sapiens
Source: Enrichr library LINCS L1000 Chem Pert
Set type: genes differentially expressed after treatment with a drug or compound
Resource: https://clue.io/

Up-regulated or higher (12):
- RAD50 (RAD50 double strand break repair protein)
- ANGPT2 (angiopoietin 2)
- TRPM3 (transient receptor potential cation channel subfamily M member 3)
- HEMK1 (HemK methyltransferase 1, mitochondrial release factors N(5)-glutamine)
- NFX1 (nuclear transcription factor, X-box binding 1)
- B4GALT1 (beta-1,4-galactosyltransferase 1)
- BBS7 (Bardet-Biedl syndrome 7)
- BRAP (BRCA1 associated protein)
- CCND2 (cyclin D2)
- OCM2 (oncomodulin 2)
- RC3H2 (ring finger and CCCH-type domains 2)
- TAF1A (TATA-box binding protein associated factor, RNA polymerase I subunit A)

Down-regulated or lower (13):
- ALDH6A1 (aldehyde dehydrogenase 6 family member A1)
- CD33 (CD33 molecule)
- HTR2C (5-hydroxytryptamine receptor 2C)
- KAT6A (lysine acetyltransferase 6A)
- DSG2 (desmoglein 2)
- GINS2 (GINS complex subunit 2)
- ACTB (actin beta)
- FBXL6 (F-box and leucine rich repeat protein 6)
- WASHC3 (WASH complex subunit 3)
- CAT (catalase)
- POLD4 (DNA polymerase delta 4, accessory subunit)
- OPCML (opioid binding protein/cell adhesion molecule like)
- CASC3 (CASC3 exon junction complex subunit)
